Cabozantinib
Homo sapiens, Enrichr library LINCS L1000 Chem Pert Consensus Sigs

Set type: genes differentially expressed after treatment with a drug or compound
Resource: https://maayanlab.cloud/sigcom-lincs/#/Download

Up-regulated or higher (248):
A2M, ACAT2, ADCY1, ADIPOR2, AEBP1, AGR2, AGT, AKR7A2, ALDOC, AMIGO2, ANKMY2, APEX1, ARHGEF40, ARNT2, ASPN, ASS1, ATP2A3, AURKB, BEX4, BGN, BST2, C2CD5, CBX1, CBX3, CCL8,
CCNE2, CCNG2, CD40, CDC20, CDT1, CEACAM5, CENPM, CFB, CFH, CHAC1, CHN1, CHN2, CKS1B, COL10A1, COL11A1, COL15A1, COL5A2, COL6A2, COMP, CP, CPB1, CPE, CTSK, CXCL10, CXCL11,
CXCL13, CXCL14, CXCL9, CYB5R2, DBI, DCN, DHCR24, DHCR7, DNAJA3, DNAJC12, DNMT1, DPYSL3, ECH1, ELOVL6, ENPP1, ENPP2, ESPL1, FA2H, FABP6, FADS1, FADS2, FAM13A, FANCI, FASN, FBLN1,
FDFT1, FDPS, FEN1, FGB, FGFR2, FGL2, FOXM1, FRZB, GAS1, GCHFR, GINS1, GOLGA8A, GPNMB, GREM1, GRP, GSTA1, GULP1, GYG2, HADH, HEPH, HLA-DRA, HMGB3, HMGCR, HMGCS1, HMGN3,
HNMT, HPGD, HSD17B7, ID2, IDH1, IDI1, IDO1, IFIT1, IGFBP5, IKZF1, IMPA2, INSIG1, INTS3, ISYNA1, JCHAIN, KLHDC2, KMO, KRT19, LGR4, LIN28A, LMO2, LPAR6, LRRC15, LSS, LUM,
LY6E, LYZ, MAF, MAFB, MAGEA3, MAPK6, MCM2, MCM3, MCM5, MCM6, MDFIC, MDK, MEIS2, MFAP4, MMP11, MMP2, MSMO1, MXRA5, MXRA8, NCOA2, NDC80, NDN, NEMP1, NPY1R, NTS,
NUAK1, OLFML3, ORC1, PAN2, PANK3, PBX1, PCOLCE, PCYT2, PDGFRL, PEG10, PHGDH, PIK3C2B, PIP, PLA2G4A, PLAAT3, PLAAT4, PLCXD1, PLEKHA5, PLEKHM1, PLXNC1, POGZ, POLE2, POSTN, PPFIBP2, PPOX,
PRDX2, PRIM1, PRKD3, PTGER3, PYCARD, QPRT, RAB13, RARRES2, RBM47, RNF128, RPA3, SALL2, SC5D, SCD, SCGB1D2, SDC1, SELENBP1, SELENOP, SEPHS1, SERPINA1, SERPINF1, SERPINI1, SEZ6L2, SH3BGRL, SKAP2,
SKP2, SLC24A3, SLC25A1, SLC25A6, SLC27A2, SLC37A4, SLC38A10, SLC6A8, SLC7A8, SPARC, SPINK1, SPON2, SQLE, SREBF1, SREBF2, ST6GAL1, TBC1D16, TBL1X, TBL1XR1, TECR, TENT4A, TFF1, TFF3, THBS2, THOC6,
THY1, TM7SF2, TMBIM4, TMEM135, TMEM97, TMPRSS3, TMT1A, TNFSF10, TNS3, TOP2A, TOX3, TRIB3, TRMT5, TSPAN8, TST, TXNDC9, UBR7, UNG, VCAM1, VCAN, VPS13C, VSNL1, ZNF652

Down-regulated or lower (249):
ITGB1BP1, SPRR3, TGM2, AKAP12, S100A10, SMAGP, RAB11FIP1, ENG, DSP, RGS20, MCOLN1, TXN, ASAP2, CDKN1A, RRAS, KRT14, PRKCA, F3, TSPAN7, CAVIN2, DUSP14, CD9, RELB, NAMPT, LCN2,
IL6ST, DKK1, ANXA3, ATP1B3, SERPINE1, PPP1R15A, MYO1B, MMP1, CXCL1, TGFA, SCGB1A1, FOSL1, FAR2, ITGB3, OXTR, SLPI, ADRB2, KLF9, TNFAIP3, DRAP1, ANXA1, CCL20, KRT5, FHL1, UQCRH,
KLF4, YRDC, LPXN, SPRR1B, ALDH1A3, PI3, MET, ARPC2, DDX21, FAM171A1, STOM, FBN2, C5AR1, EPHA2, LPL, TPM2, ODC1, MALL, BCL3, MT1X, MYO5A, GNA13, PPP1R13L, PCDH9, PHACTR1,
MYOF, UCHL1, RALA, KRT13, RCAN1, TUBB2A, KRT23, RAD23B, CDH2, ZMAT3, LAMP3, RGS10, IFRD1, FGF2, KLK10, KRT7, HOMER1, CXCL5, ALOX5AP, ITGA3, MT1HL1, RAB14, EHD2, PTP4A1, FXYD5,
DES, AREG, ABLIM1, BCAT1, PTX3, ACTC1, YWHAB, TRIB1, TMEM100, OSMR, SNAPC1, TAGLN2, LTA4H, COPS8, PLAUR, TACSTD2, RPS6KA2, GFOD1, PSME4, IL33R, TSPAN5, MAP1LC3B, GSTP1, UGCG, BMP6,
LAMC2, CXCL2, PPBP, JUN, POPDC3, PGC, PRKCQ, PDE8B, PMAIP1, SELL, MCL1, SYNM, P3H2, ENC1, ZFP36, SYT11, BCL2A1, SERPINB2, RHOC, KRT17, TNNC1, PPP2CB, CD59, KLF7, ALCAM,
SIK1, KRT6B, MALT1, CDC42EP3, CRYAB, DLST, AHNAK, TOMM34, TM4SF1, MT2A, TGFBI, GPRC5A, NDRG1, PRPF4, DIRAS3, CAP1, EMP1, SPTBN1, ABCC1, FCN1, HEATR1, FOSB, SCEL, RARRES1, FAM107A,
NCF2, DNTT, TARBP1, S100A9, IER3, FOSL2, CELF2, DSG3, SELENOW, PRDX1, HBEGF, LAMA3, S100A7, HSPA5, DCBLD2, WIF1, S100A2, KRT16, PTGES, CSGALNACT1, BASP1, MAFF, DNAJB2, GLIPR1, MT1H,
PHLDA2, BIN1, SLN, RND3, MGLL, EFEMP1, IL1B, MAL, MT1M, EMX2, SRPX, SPOCK2, SFN, TREM1, GPM6A, FJX1, TNFRSF12A, TPM4, FOXD1, NMT2, SMURF2, PTDSS1, RBP1, GABRP, ME2,
SAT1, STX12, S100A8, SERPINB7, LY6D, SLC2A1, PVR, EFNB2, SCG5, KRT6A, EGFR, ITGA6, IGFBP3, CLIP4, F2RL1, TIMM22, RGS4, CXCL3, PHLDA1, PERP, CXCL8, ATF3, CCDC6, TGFBR2
